Set: TRPM5 knockdown 96h HA1E
Species: Homo sapiens
Database: Enrichr library L1000 Kinase and GPCR Perturbations
Set type: genes differentially expressed after knockdown, knockout, mutation or overexpression of the named gene
Resource: https://clue.io/

Up-regulated or higher (300):
AAMP, ABHD11, ACOT7, ACTR8, ADAM18, ADARB2, ADGRE3, AKAP8, AKR1A1, AKR7A2, AMH, ANGPT4, ANKHD1, ANKRD1, APAF1, APEX2, APOO, ARHGAP28, ATF2, ATP13A2, ATP2B3, ATXN3L, AUH, B9D1, B9D2,
BBLN, BMP8B, BRCA1, BTK, BTN2A2, C14orf93, CBX3, CCDC170, CCDC33, CDADC1, CDC27, CEACAM4, CENPE, CEP250, CHD4, CHMP1B, CHRNA6, CLEC16A, CLEC4E, CLK4, CMTR1, CNTFR, COASY, COG5, COX6A1,
CPLANE1, CREBZF, CRK, CROCC, CRYBA1, CTAGE11P, CTIF, DCLRE1A, DCPH1, DDX1, DDX18, DDX5, DHX34, DIS3, DNAH2, DNAI2, DNASE2, DOCK5, DPM1, DRC11, DROSHA, DUSP22, DZANK1, E2F6, EDRF1,
EGLN2, EIF2B5, EIF5A2, ENY2, EPB41L4A, ERCC3, ESRRA, ETV1, EXOG, FASTKD4, FBXL2, FBXW7, FLJ20712, FNDC4, FOXL1, FSTL3, FUBP1, FUT7, GAPDHS, GIGYF2, GLP2R, GPR135, GTF2B, GTF3C3, GTSE1,
H1-2, H2AC13, H2AC14, H2AC4, H2BC10, H2BC3, H2BC6, H2BC7, HCAR3, HMGN5, HSPA9, ID2B, IDE, IFNA21, IFNA6, IL22, INPP5J, KAZN, KCNC1, KCNJ13, KEAP1, KIF25-AS1, KISS1, KLF17P1, KLHL24,
KRT75, KRTAP4-7, LAG3, LIG3, LILRP2, LINC00837, LLPH, LMBRD1, LMTK1, LOC100129250, LOC730227, LPL, LRRC37A4P, LTA4H, LY9, MAGEH1, MAK, MAMLD1, MAP3K20, MBP, MCAT, MCMBP, MCPH1, MIPEP, MKRN3,
MKRN7P, MLL4, MLLT3, MORF4L1, MORF4L2, MRPS18C, MTNR1B, MUSK, MYBPC3, NABP2, NCBP3, NDUFAF1, NDUFB11, NEUROD4, NFATC3, NFKB2, NKAIN1, NMT2, NR3C1, NRG2, NSD3, NUP160, NUP50, NXT1, OPRM1,
OR7E156P, OR7E24, OSBPL1A, OSER1, PACRG, PAFAH1B2, PAK6, PAPOLG, PAX7, PBRM1, PCDHB11, PDCD11, PDPR, PEX5L, PGGT1B, PHLDB1, PIDD1, PIGA, PIK3R2, PILRB, PIWIL1, PJA1, POLR1E, POU5F1B, PPAN,
PPEF2, PPIL6, PPM1G, PRDM10, PRDM5, PRPSAP1, PRUNE1, PSMG2, PTPRN2, PYGO1, PYY, RAD52, RAP1B, RASAL2, RBMXL2, REV1, RIOK2, RNF32, RPL31, RPL7, RPL7A, RPS18, RPS6, RRP12, RRP7A,
S100A3, SCAND1, SCGB1D1, SEZ6L, SFRP5, SIGLEC5, SIVA1, SLC13A4, SLC18A3, SLC30A10, SLC36A1, SLC37A4, SLC43A1, SLC5A4, SLC5A7, SLC66A3, SLC67A1-AS, SLC6A2, SOX30, SPAST, SSUH2, SSX5, ST18, ST20, ST3GAL4,
SYNJ2, TACC1, TAS2R7, TBC1D22B, TBC1D8, TBR1, TCF25, TFAM, TIMELESS, TLL2, TM9SF1, TMEM160, TMEM209, TMEM238L, TNP2, TOR4A, TTC31, TTLL5, TTR, TULP2, UCN, UNC45A, UNC93A, USP9X, UTP18,
VARS1, VEGFD, VPS53, WAS, XAB2, XYLB, ZBTB6, ZC3H13, ZC3H7B, ZDHHC11, ZDHHC17, ZFP2, ZFP37, ZMPSTE24, ZNF185, ZNF224, ZNF24, ZNF287, ZNF419, ZNF443, ZNF556, ZNF592, ZNF778, ZNF84, ZNHIT2

Down-regulated or lower (300):
ABCA12, ABCA3, ABO, ACAP2, ACTG2, AFF2, AGTR1, AMMECR1, AMPD2, ANK1, APOLD1, ARHGAP1, ARMC8, ATF7IP2, ATP11A, ATP5PB, ATP6V0A2, BABAM1, BAIAP2, BBS1, BCAS1, BECN1, BPHL, CA10, CA5B,
CA6, CADPS2, CALCOCO2, CAMK2G, CARD10, CASKIN2, CASP6, CCDC81, CCL23, CCN1, CD207, CD44, CD8B, CD99, CDC20, CDH15, CDH8, CDSN, CENPI, CENPU, CGA, CHM, CHRM3, CHRM4, CKAP4,
CLBA1, CLEC4M, CNIH4, CNNM1, CNOT4, COL4A1, COLQ, COMMD9, COPS3, CUL4A, CYB5R3, DBN1, DCAF8, DCAKD, DENND2A, DES, DIAPH2, DKFZP434C153, DKK2, DNM3, DPH2, DPP3, DUS4L, DUSP8, EDNRB,
EGOT, EIF3J, EPB41L3, ERAP1, ERBB2, FAM117A, FAM131B, FAM149B1, FBXO24, FGF5, FGF9, FHL1, FKRP, FLAD1, FLJ11710, FLT1, FLT4, FUT3, GALT, GBF1, GDE1, GDPD5, GFM1, GFOD1, GID4,
GNAT1, GNRH1, GOSR2, GP5, GPC5, GPR107, GPR32, GPR39, GRB7, GRTP1, GUCY1A2, GYG1, GZMH, HCG4B, HLA-F, HLCS, HMGN2, HOXD13, HPGD, HSPA12A, HSPB8, HTN1, HTN3, HUWE1, IGFBP7,
IHH, IL5RA, INSR, IPO9, IQGAP1, ISCA1, ITGA4, ITPKB, JAM3, KANK1, KCNA1, KCNC2, KCNK5, KIAA0319L, KIAA0513, KIR2DL1, KRT85, LAP3, LDB1, LEPROT, LGALS2, LINC01963, LMF1, LOC100134713, LOC282997,
LOC284244, LOC728855, LPAR4, LRRC19, LZTS1, MAGEC3, MAN1A2, MAST3, MEAK7, MED8, MEG3, MIA3, MMP28, MMRN2, MOCS2, MRPS14, MSH4, MSMO1, MTMR6, MTMR9, MYB, MYH11, NCSTN, NEK3, NF1,
NLGN3, NOP16, NOX4, NPHP1, NPY2R, NSG1, NSUN7, NTRK1, NUDT11, NUMB, NVL, OLR1, OR2H1, P2RX3, PAFAH2, PATZ1, PCDHA2, PEA15, PEX11B, PFKFB2, PHF24, PIGL, PIGZ, PKLR, PLEKHM1,
PMEPA1, POGK, PP14571, PPP1R12A, PPP2R3A, PPWD1, PRELP, PRKD1, PRUNE2, PRX, PSMC3IP, PSPN, PTGS2, PVT1, QRICH1, RAB21, RAD23A, RADX, RAPSN, RBM34, RBMX, RCL1, RHBDF2, RIPPLY3, RMDN3,
RNF25, RPN1, RRAS, RUNX2, S1PR2, SDC1, SDF2, SELENOT, SEMA5A, SFT2D2, SHC1, SHC3, SIRT5, SLC17A1, SLC18A2, SLC1A6, SLC25A30, SLC25A42, SLC29A2, SLC30A4, SLC34A1, SLC35B1, SLC35F2, SLC5A2, SLC67A1,
SLCO3A1, SMG1, SNPH, SNX3, SORCS3, SPARC, SPOP, SRPX2, SRRM2, SSH1, STK32B, STS, STX2, SUSD5, SVIL, TAL1, TCL6, TDRKH, TECTA, TNFRSF11B, TRBV10-2, TRPM8, TSPAN15, TSPO2, TSR3,
TTC23, TTTY14, UBE2D3, UFC1, ULK2, UNKL, VAV3, VPS13D, VPS28, WASHC3, WBP11, WNT2B, YBX3, YIPF3, ZAP70, ZBTB39, ZBTB7C, ZER1, ZNF174, ZNF391, ZNF395, ZNF688, ZNF814, ZNF835, ZSCAN32
